RNASE6
Homo sapiens, Harmonizome dataset CM4AI KOLF21J CRISPRi Gene Perturbation Atlas

ribonuclease, RNase A family, k6. The protein encoded by this gene is a member of the ribonuclease A superfamily and functions in the urinary tract. The protein has broad-spectrum antimicrobial activity against pathogenic bacteria. [provided by RefSeq, Nov 2014] (NCBI Entrez Gene Database, 6039)

Set type: gene perturbation
Association: gene-gene perturbation associations by differential expression of gene A following perturbation of gene B
Measurement: gene expression by RNA-seq

Increased expression (183):
CRH MAGEB2 ATP6V1B1 TAS2R5 FABP9 NTRK1 CD5 KLRC2 PDE6A ZSWIM2 C3orf80 SLC12A3 SLC12A7 TOM1 KCNT1 GDF10 SCRT2 NR1I3 LIX1 CHADL DNAJC5B DMRTC1B RSPO1 SLC30A4 ADH1B
TNIP3 PECAM1 F7 RGPD4 C6orf58 TNFSF15 CDH5 OR52H1 TRH RXFP2 SLC46A3 CD163 GLUD1 RAX PRR4 CCR4 CDKN2A SLURP2 H1-6 OTOS GBP2 YIPF7 ST6GALNAC1 FKBP6 DNAAF1
TCIM PLAAT4 CSNK2A2IP DNAAF19 SMIM32 SMIM43 H3C3 GSTT4 NDUFAF8 MINAR2 KRT81 SRGN SOAT2 ASIC3 SHC4 PLEK2 SAMD15 PGA3 SAA2 PGLYRP2 CSAG2 SLC22A8 SLC2A2 PROZ PIRT
SRPK3 ZNF441 IMPG1 KHDC1L TEX264 FAM90A12 OCSTAMP DQX1 BAHCC1 LMOD3 GPR119 CREB3L2 KLK15 CATIP FBXO40 FBXO46 PCDHGA3 CBX8 PAGE4 VNN2 LCN1 GOLGA6C FAM177B C11orf16 AKNAD1
KCNF1 SLC6A13 CHRNA1 DNAJC12 ANKRD53 FAIM2 GPR150 ESPNL PCDHAC1 SYT5 GOLGA8H RIIAD1 HLA-DQB2 TSPAN19 LGALS12 NYX TPPP3 HTR1B LY9 OTOP2 CTSS MRPS7 SEL1L2 LRRC25 CHST5
ZNF703 IRX4 PLGLB1 EPO GH1 GALNT5 IL17F RAB7B MLC1 NKPD1 ITPKA ADRA1B CD22 TMEM184A NEUROG3 GNG13 ZAP70 LUZP4 CIDEC FAM9B MC5R RUFY4 BOLA2 LACTBL1 SLX1B
ADAM21 IQCC DXO OSGEP WNK1 RBM20 CD276 POFUT2 ASB8 H4C14 HIPK4 KATNIP INTS11 CRLF2 CDKL3 TNPO1 MYBL1 ELL2 NSDHL ZBTB12 FKBP8 RMDN2 FAM43B COG3 ZNF286A
TRMT61B SMYD3 DYRK4 SLC25A6 TIAL1 NOC2L RIMS4 CRTC3

Decreased expression (100):
- ZNF723 (zinc finger protein 723)
- UPB1 (beta-ureidopropionase 1)
- TMEM100 (transmembrane protein 100)
- KCNJ4 (potassium inwardly rectifying channel subfamily J member 4)
- SULT1A2 (sulfotransferase family 1A member 2)
- NFAM1 (NFAT activating protein with ITAM motif 1)
- RPL13A (ribosomal protein L13a)
- ZSCAN22 (zinc finger and SCAN domain containing 22)
- MTA1 (metastasis associated 1)
- LRRIQ4 (leucine rich repeats and IQ motif containing 4)
- MPL (MPL proto-oncogene, thrombopoietin receptor)
- OVCH1 (ovochymase 1)
- NMUR1 (neuromedin U receptor 1)
- AMPD1 (adenosine monophosphate deaminase 1)
- TMEM81 (transmembrane protein 81)
- ACAN (aggrecan)
- ECM1 (extracellular matrix protein 1)
- P2RX7 (purinergic receptor P2X 7)
- CDNF (cerebral dopamine neurotrophic factor)
- VWA5B1 (von Willebrand factor A domain containing 5B1)
- FA2H (fatty acid 2-hydroxylase)
- MATCAP2 (microtubule associated tyrosine carboxypeptidase 2)
- CAVIN3 (caveolae associated protein 3)
- MGAT4D (MGAT4 family member D)
- CMKLR1 (chemerin chemokine-like receptor 1)
- SYT15B (synaptotagmin 15B)
- PCDHGC3 (protocadherin gamma subfamily C, 3)
- GDF5 (growth differentiation factor 5)
- CASKIN2 (CASK interacting protein 2)
- PPM1E (protein phosphatase, Mg2+/Mn2+ dependent 1E)
- L1TD1 (LINE1 type transposase domain containing 1)
- TPTE (transmembrane phosphatase with tensin homology)
- HAPLN2 (hyaluronan and proteoglycan link protein 2)
- ING1 (inhibitor of growth family member 1)
- PCDHB15 (protocadherin beta 15)
- PCDHA1 (protocadherin alpha 1)
- SLC22A14 (solute carrier family 22 member 14)
- NTRK2 (neurotrophic receptor tyrosine kinase 2)
- FRZB (frizzled related protein)
- TMEM102 (transmembrane protein 102)
- CRYBA4 (crystallin beta A4)
- RIPPLY2 (ripply transcriptional repressor 2)
- CAMK2B (calcium/calmodulin dependent protein kinase II beta)
- PSKH2 (protein serine kinase H2)
- CYS1 (cystin 1)
- CCDC27 (coiled-coil domain containing 27)
- C22orf42 (chromosome 22 open reading frame 42)
- DRD4 (dopamine receptor D4)
- XK (X-linked Kx blood group antigen, Kell and VPS13A binding protein)
- GDPD3 (glycerophosphodiester phosphodiesterase domain containing 3)
- RHBDD3 (rhomboid domain containing 3)
- CD27 (CD27 molecule)
- CCDC175 (coiled-coil domain containing 175)
- ADRA2A (adrenoceptor alpha 2A)
- CLIC2 (CLIC family member 2)
- ADAM12 (ADAM metallopeptidase domain 12)
- KLHL6 (kelch like family member 6)
- MAP3K19 (mitogen-activated protein kinase kinase kinase 19)
- AQP6 (aquaporin 6)
- ANKRD61 (ankyrin repeat domain 61)
- LIME1 (Lck interacting transmembrane adaptor 1)
- ACACB (acetyl-CoA carboxylase beta)
- F3 (coagulation factor III, tissue factor)
- RNASEH2A (ribonuclease H2 subunit A)
- PIGB (phosphatidylinositol glycan anchor biosynthesis class B)
- BDH2 (3-hydroxybutyrate dehydrogenase 2)
- FIBP (FGF1 intracellular binding protein)
- EBP (EBP cholestenol delta-isomerase)
- CDHR3 (cadherin related family member 3)
- XNDC1N (XRCC1 N-terminal domain containing 1, N-terminal like)
- REEP2 (receptor accessory protein 2)
- THAP3 (THAP domain containing 3)
- FERMT2 (FERM domain containing kindlin 2)
- CEP85L (centrosomal protein 85L)
- MARCHF10 (membrane associated ring-CH-type finger 10)
- CHMP6 (charged multivesicular body protein 6)
- ANO9 (anoctamin 9)
- QDPR (quinoid dihydropteridine reductase)
- CLHC1 (clathrin heavy chain linker domain containing 1)
- MAP1LC3A (microtubule associated protein 1 light chain 3 alpha)
- ABHD4 (abhydrolase domain containing 4, N-acyl phospholipase B)
- MRAP2 (melanocortin 2 receptor accessory protein 2)
- NRIP3 (nuclear receptor interacting protein 3)
- MAPK1IP1L (mitogen-activated protein kinase 1 interacting protein 1 like)
- CFAP44 (cilia and flagella associated protein 44)
- SPATA18 (spermatogenesis associated 18)
- RSPO2 (R-spondin 2)
- HTRA3 (HtrA serine peptidase 3)
- DYNLL2 (dynein light chain LC8-type 2)
- PIKFYVE (phosphoinositide kinase, FYVE-type zinc finger containing)
- TSTD1 (thiosulfate sulfurtransferase like domain containing 1)
- ZNF865 (zinc finger protein 865)
- NUP205 (nucleoporin 205)
- NODAL (nodal growth differentiation factor)
- DMC1 (DNA meiotic recombinase 1)
- LCMT1 (leucine carboxyl methyltransferase 1)
- B4GALT1 (beta-1,4-galactosyltransferase 1)
- SMIM13 (small integral membrane protein 13)
- CDIPT (CDP-diacylglycerol--inositol 3-phosphatidyltransferase)
- HSPA4L (heat shock protein family A (Hsp70) member 4 like)
